# GSE209582 1 V 2 CHLOROQUINE HUMAN

Organism: Homo sapiens
Source: Enrichr library RummaGEO DrugPerturbations 2025
Set type: genes differentially expressed after treatment with a drug or compound
Resource: https://rummageo.com/

Up-regulated or higher (420):
ABHD4, ACAD11, ACADVL, ACBD6, ACHE, ACKR4, ACSF2, ADAMTS18, ADCY4, ADGRE5, ADM, AFAP1L1, AHRR, ALAS1, ALDOC, ALKBH6, ALS2, ANKRD1, AP1G2, AP3B2, APBB3, APLP1, APOE, AQP10, ARHGAP27,
ARHGEF6, ARID5B, ATF3, ATN1, ATP6V0D2, ATXN7L2, B3GNT9, BAIAP3, BASP1, BICDL1, BICDL2, BMP8A, BRPF3, BRSK1, BTN2A2, C1orf54, C3orf62, CABYR, CACNG8, CADM2, CALCOCO1, CAPN5, CARMIL2, CC2D1B, CCDC142,
CCDC187, CCDC24, CCDC9B, CCNL2, CDC42SE1, CDC50B, CDH26, CDK11A, CDK15, CDK3, CDKN2B, CDPF1, CEL, CENATAC, CENPO, CEP19, CFAP43, CFAP70, CHKA, CHKB, CHMP1B, CHRM3, CIDEC, CIMAP1C, CLK3,
CLU, CMTM3, COL6A5, COL9A3, COLEC11, COX19, CPE, CPT1B, CRLF1, CSPG4, CSRNP1, CSRNP2, CTC1, CYP24A1, CYP46A1, DDB2, DDIT3, DDX19B, DENND3, DENND6B, DHDDS, DLGAP4, DMAP1, DNAI3, DNAJB2,
DNAJC22, DNASE1, DPF2, DSN1, DST, DUSP3, ECM1, EDA2R, EFCAB9, EGF, ELF4, EME1, EMP3, ENKD1, EPS8L2, FA2H, FAF2, FAM151A, FAM161B, FAM227A, FAM229A, FAM50A, FAT3, FAXDC2, FCHSD1,
FIBIN, FLRT3, FNDC5, FOXC1, FTL, FUT5, FXYD6-FXYD2, GADD45A, GADD45B, GDF15, GGT7, GKN1, GOLGA6L10, GOSR2, GPER1, GPNMB, GRHL3, GRIPAP1, H2BC11, H2BC15, H3C7, HCN3, HEXIM1, HMOX1, HOXA5,
HOXA6, HOXA9, HOXB4, HOXB6, HSD17B14, HSPB8, ICA1, IDUA, IFITM3, IFRD1, IGSF10, IL10RB, IL6R, INA, INKA2, INPP5J, IP6K2, IQCN, IRF7, ITFG2, IZUMO1, KATNAL2, KCNT1, KCTD7, KHDC4,
KIF5A, KLHDC7A, KRT8, KRTAP19-1, KRTAP21-2, KRTCAP2, LAMC2, LASP1, LIF, LLGL1, LPIN1, LRMDA, LRRC27, LRRC37A3, LSAMP, LUC7L, MAF, MAP3K12, MAP4K2, MAPK11, MAPRE3, MCAM, MDC1, MDK, MEP1A,
METAP1, METAP1D, METAP2, MICAL1, MICALL2, MICB, MKRN2, MLLT11, MNMIP1, MOAP1, MOK, MOXD1, MRC2, MRNIP, MSH4, MTFR1L, MYH15, MYL5, MYL6B, MYO15B, N4BP3, NAA40, NANOS2, NBPF1, NECTIN4,
NEIL1, NEMP2, NES, NFASC, NFKB2, NGRN, NHLH2, NLRP4, NR1I2, NR2F1, NRBP2, NRIP3, NXF1, NYNRIN, OGG1, OPTN, OSBPL7, OSTN, OVGP1, PABIR3, PABPC1L, PALM3, PAQR7, PARP6, PCBP4,
PDE11A, PDGFD, PDZD7, PEA15, PHACTR1, PHF1, PHF12, PHLDB1, PHYKPL, PIGZ, PLA2G4C, PLAGL1, PLAU, PLCG1, PLEKHA4, PLEKHB1, PLIN2, PLIN5, PLXNA3, PMEL, PNKD, PNKP, POLD4, POLN, PPCS,
PPP1R15A, PRKRIP1, PROCR, PRSS23, PSMC3IP, PYROXD2, QPRT, RAB3IL1, RAB44, RABIF, RCAN2, RCBTB2, RELB, RELL2, RENBP, RER1, RERE, RFPL2, RHBDF1, RIOK3, RNASEH2A, RND1, RNF207, RNF25, RNF43,
RP9, RSRP1, RTL5, RUNDC1, RUNDC3A, SAXO2, SCN3B, SCN9A, SDSL, SEC31B, SEMA3B, SEMA3C, SERPINI1, SH3BGRL3, SHC1, SHC2, SHISA4, SLC12A4, SLC15A2, SLC22A17, SLC25A35, SLC2A11, SLC38A1, SLC6A5, SLFN5,
SMARCD3, SMPD3, SNAP29, SOWAHD, SOX30, SPATA20, SPATA31H1, SPMIP1, STAT2, STK36, STK4, STRC, STX3, STX5, SULT1C4, SULT2B1, SUPT7L, SYN1, SYNGAP1, SYT12, SYTL2, SYTL5, TAMALIN, TAS2R30, TBC1D3L,
TCHP, TCIM, TDRD9, TDRP, TEN1, THAP8, THBS3, THSD7A, TMED7-TICAM2, TMEM107, TMEM217, TMEM234, TMEM25, TMEM38A, TMEM59L, TMEM79, TMEM86A, TNFAIP8L2-SCNM1, TNFRSF10B, TNFSF9, TNS2, TOR1B, TP53I3, TP53INP2, TPM2,
TRAF3IP2, TRIM3, TRIM46, TRIM73, TROAP, TSC22D3, TSPAN7, TSPYL2, TTLL3, TUBG2, TUFT1, TXNIP, UFD1, ULBP2, UNC119, UNC5C, USF1, USP6, UTP14C, VILL, WDR45, YPEL3, ZBTB4, ZDHHC11B, ZFAND2A,
ZFP36, ZFYVE19, ZMAT3, ZNF200, ZNF211, ZNF222, ZNF251, ZNF26, ZNF333, ZNF410, ZNF425, ZNF473, ZNF554, ZNF589, ZNF608, ZNF623, ZNF629, ZNF692, ZNF875, ZSCAN18

Down-regulated or lower (1108):
AASS, ABCB10, ABCB7, ABCC4, ABCD3, ABHD14B, ABHD17B, ABHD17C, ACACA, ACAD9, ACLY, ACP6, ACTG1, ACTR3B, ACTR5, ACVR2B, ACY1, ADAM23, ADAM9, ADAMTS17, ADD2, ADGRA3, ADSS2, AFG2A, AFG3L2,
AFMID, AGL, AGO1, AGO2, AGPAT5, AHCY, AHSA1, AIF1L, AIFM1, AIMP2, AK4, AKAP1, AKAP7, AKT3, ALDH18A1, ALDH1B1, ALDH1L2, ALDH3A2, ALDH5A1, ALDH6A1, ALDH7A1, ALDH9A1, ALG6, AMER1, AMMECR1,
AMOT, AMOTL1, ANAPC1, ANAPC15, ANAPC5, ANKH, ANO10, ANP32A, ANP32B, ANXA5, ANXA6, AP1AR, AP2B1, APEH, APEX1, APP, ARHGAP19, ARHGAP44, ARHGEF39, ARHGEF9, ARL2, ARL4C, ARPIN-AP3S2, ARRB2, ASNS,
ASPH, ATF4, ATG7, ATIC, ATP13A3, ATP1A4, ATP1B3, ATP5F1A, ATP5MC3, ATP6V1H, ATPAF1, ATXN10, ATXN7L3B, AUH, AURKA, AXIN2, B3GALNT2, B4GALNT3, B4GAT1, BABAM2, BACE2, BAG1, BAG3, BCAT1, BCKDHB,
BCL2L11, BCOR, BDH1, BEND3, BFAR, BICC1, BICD2, BLMH, BMP6, BMP7, BMS1, BPHL, BPNT2, BTBD3, BTN3A2, BUB1B, BZW2, C17orf58, C1GALT1C1, C1orf115, C1orf198, C1orf53, C1QBP, C3orf80, C8orf33,
C9orf40, C9orf78, CA2, CA8, CACUL1, CACYBP, CADPS2, CALM1, CAMKK2, CAPRIN1, CARD16, CARS1, CARS2, CASK, CASP7, CBR1, CCDC61, CCDC71L, CCDC86, CCNB1, CCND1, CCND2, CCNY, CCT2, CCT3,
CCT5, CCT6A, CCZ1B, CD47, CDCA7, CDCA7L, CDH2, CDH23, CDK14, CDK19, CDK6, CDV3, CDX2, CEP78, CFAP20, CGN, CHCHD10, CHD1L, CHD7, CHORDC1, CHRNA5, CHSY1, CILK1, CITED2, CKAP4,
CLNS1A, CNOT12, CNTNAP3B, COBL, COCH, COG2, COL4A6, COLEC12, COMMD8, COMMD9, COMTD1, COPG2, COQ2, CORO1C, CORO7-PAM16, CPOX, CPSF2, CPSF6, CPT2, CPVL, CR2, CRACD, CREB3L2, CREG1, CRIM1,
CRYZ, CS, CSE1L, CSPG5, CSPP1, CSTF2, CSTF2T, CTCF, CTSL, CUL4A, CUX1, DACH1, DAPK1, DARS2, DCAF1, DCAF11, DCAF8, DCTN2, DDI2, DDIT4, DDIT4L, DDX18, DDX19A, DDX24, DECR1,
DENND11, DENND5A, DEPDC1B, DHODH, DHX15, DHX33, DHX57, DHX9, DIMT1, DIPK2A, DLAT, DLST, DNAJC21, DNAJC5, DNMT3B, DNPEP, DOCK1, DOCK7, DOP1B, DPAGT1, DPY19L1, DTD1, DYM, DYNC1I2, DYNC2H1,
DYRK2, DZIP1, E2F3, EARS2, EBNA1BP2, EBPL, ECPAS, EDEM1, EDEM2, EEF1A1, EEF1B2, EEF1G, EEF2K, EEF2KMT, EEFSEC, EFHD1, EGLN1, EIF2AK1, EIF2AK4, EIF2B3, EIF2D, EIF3F, EIF3K, EIF3L, EIF4A1,
EIF4B, EIF4E2, EIF4G1, EIF5AL1, ELAC2, ELOVL6, EML1, EN2, ENO1, ENOX1, ENOX2, ENTPD7, EPAS1, EPB41, EPB41L3, EPB41L4B, EPN2, EPRS1, ERLIN1, ERO1A, ERP29, ETFA, ETFDH, ETNK1, ETS2,
EXOC4, EXOC6, FABP5, FAF1, FAH, FAM117B, FAM120A, FAM217B, FAM234B, FAM91A1, FANCI, FAR1, FASTKD2, FASTKD5, FBXL4, FBXO4, FDPS, FECH, FGFR2, FIG4, FKBP1A, FKBP4, FMNL3, FNDC1, FOCAD,
FOXO1, FOXO3, FTSJ1, FUS, FYN, FZD9, G3BP1, GABBR2, GALNT12, GAPDH, GARS1, GART, GATB, GCSH, GDI2, GDPD1, GJA1, GLB1L2, GLDC, GLT8D1, GLYAT, GNAL, GNB4, GNL3, GNPAT,
GNPTAB, GOLIM4, GOT2, GPATCH4, GPD1L, GPHN, GPR27, GRB10, GRID1, GRK3, GRSF1, GSPT1, GSR, GSTZ1, GTF2H2C_2, GTF2H3, GXYLT2, H1-0, H1-4, H2AZ1, HACE1, HADH, HADHA, HAUS4, HAUS7,
HDAC2, HDAC3, HDDC3, HEATR3, HEY1, HGH1, HIBADH, HIBCH, HIPK2, HIPK3, HLCS, HLF, HMGA1, HMGB3, HMGXB4, HNRNPA1, HNRNPA2B1, HNRNPAB, HNRNPC, HNRNPF, HNRNPH3, HNRNPK, HNRNPL, HNRNPR, HNRNPU,
HNRNPUL1, HOOK2, HOXD13, HPS3, HS3ST3B1, HSD17B4, HSP90AB1, HSP90B1, HSPA1B, HSPA4, HSPA5, HSPA8, HSPA9, HSPD1, HSPH1, IARS1, IARS2, IBTK, IDH1, IDH2, IGF2BP1, IGF2BP2, ILF3, ILK, ILKAP,
IMMT, IMP4, IMPA1, IMPACT, IMPDH2, INO80C, INPP4A, INPP5A, INPP5B, INSIG1, INTS10, INTS2, INTS3, IPO4, IPO5, IRS4, ITPR2, JADE1, JPH1, JPT2, KAT14, KBTBD11, KBTBD6, KBTBD7, KBTBD8,
KCTD12, KCTD15, KCTD3, KDM1A, KDM4C, KHDRBS1, KICS2, KIF13A, KIT, KLF15, KLF3, KLF6, KLF9, KLHL13, KLRG2, KPNA1, KPNA2, L3MBTL3, LAMA1, LAMB1, LAMTOR2, LAP3, LARP1, LARP1B, LARS1,
LARS2, LAS1L, LBR, LDHA, LDLR, LEMD3, LEPROT, LHPP, LMNB1, LOC102724560, LPAR3, LPCAT1, LRATD2, LRBA, LRIG3, LRP12, LRP2, LRP8, LRRC20, LRRC8B, LSM11, LTA4H, LTBP1, LYPLA1, MACIR,
MACROH2A1, MAD2L1, MAGED1, MAGED4, MAGEF1, MAGOHB, MAN1A1, MAP3K21, MAP3K4, MAP3K5, MAP4, MAP7, MAPKAP1, MARCKS, MARS1, MAT2A, MBLAC2, MBTPS1, MCCC1, MCCC2, MCM3, MCM6, MCMBP, MDN1, MECR,
METAP1, METTL16, METTL25, MEX3A, MFHAS1, MFSD1, MGAT5, MICU1, MIPEP, MKX, MLEC, MMD, MMS19, MMUT, MOCOS, MORC4, MOSPD3, MRPL16, MRPL17, MRPL3, MRPL39, MRPL44, MRPL48, MRPS27, MRPS30,
MRPS34, MRRF, MRS2, MSH6, MT2A, MTARC1, MTDH, MTFR1, MTHFD1, MTHFD1L, MTHFD2, MTMR4, MTR, MYB, MYC, MYCBP2, MYH10, NADK2, NAF1, NAGA, NAP1L1, NARS2, NASP, NAT10, NBAS,
NCAPD2, NCAPD3, NCOA5, NCOR1, NCS1, NDC1, NDRG1, NDRG3, NDUFA10, NEFL, NEFM, NEK4, NELFCD, NELL2, NFKB1, NFS1, NHLRC2, NID1, NID2, NIPSNAP2, NKRF, NNT, NOC3L, NOL10, NOLC1,
NONO, NOP14, NOP16, NOP56, NPEPPS, NPM1, NPR2, NPTN, NR2F2, NR6A1, NSDHL, NSFL1C, NSMAF, NSMCE4A, NSUN2, NTHL1, NUAK1, NUBPL, NUDT10, NUDT11, NUDT16, NUDT3, NUP133, NUP153, NUP205,
NUP37, OAF, OAT, OAZ1, OGFOD1, OGFRL1, OSBPL1A, OSBPL3, OTUD4, OXCT1, P4HA1, PA2G4, PABPC1, PABPC4, PAICS, PALM2AKAP2, PAPSS1, PARD3, PARN, PARP1, PARVB, PATJ, PAXIP1, PCCA, PCCB,
PCDH20, PCDHB11, PCID2, PCK2, PCOLCE2, PCSK6, PDAP1, PDCL, PDE12, PDE3B, PDHB, PDIA5, PDIA6, PDPK1, PDXDC1, PEBP1, PEX7, PGAM4, PGK1, PGM2, PHB2, PHF14, PHF20, PHGDH, PHKA1,
PHKB, PIK3CB, PIK3R4, PIM2, PINX1, PIR, PITPNB, PITRM1, PKM, PKP2, PKP4, PLA2G4A, PLCL2, PLSCR1, PMEPA1, PMM2, POGK, POGLUT3, POLA1, POLE3, POLR1G, POLR3B, POLR3E, POLR3G, PON2,
POU3F2, POU3F3, POU4F1, PPA1, PPARA, PPARGC1B, PPIA, PPIB, PPOX, PPP2R5A, PPP2R5E, PPP4R1, PPP6R3, PRDM13, PRDM4, PRDX1, PRDX3, PRDX4, PRDX5, PRKAG1, PRKAR2A, PRKCA, PRKX, PRMT1, PRMT3,
PRMT6, PRPS2, PRPSAP2, PRTG, PSAT1, PSMA5, PSMD1, PSME1, PSME3, PTBP1, PTCD3, PTCH1, PTGFRN, PTK2, PTMA, PTPN18, PTPRJ, PTRHD1, PWP1, PYCR1, PYGL, QARS1, RAB1A, RAB40B, RACK1,
RAD23A, RAD23B, RADIL, RAN, RANBP1, RAP1GDS1, RAP2B, RAPGEF4, RAPGEFL1, RBBP7, RBM12, RBM15, RBM3, RBMX, RBMXL1, RCC1, RCL1, REPS1, REST, REXO2, RFLNB, RHOB, RIMS4, RIOK1, RNASE3,
RNF103-CHMP3, RNF125, RNF130, RNF141, RNF145, RNF20, RORA, RPIA, RPL10A, RPL12, RPL14, RPL15, RPL17-C18orf32, RPL18A, RPL19, RPL22L1, RPL23A, RPL26, RPL27A, RPL29, RPL3, RPL4, RPL5, RPL7, RPL7A,
RPL8, RPLP0, RPLP2, RPS11, RPS13, RPS18, RPS23, RPS3A, RPS4X, RPS6, RPS6KA2, RPS6KA3, RPS8, RPS9, RRP12, RRP15, RRP1B, RRS1, RSAD1, RSU1, RTL8B, RTN4, RUNX1T1, RUVBL1, RYK,
SAAL1, SART3, SATB2, SCD, SCFD2, SCO1, SDC2, SDHC, SEC11A, SEC23A, SEH1L, SEPTIN11, SEPTIN2, SERBP1, SERPINB6, SETD7, SF1, SFMBT1, SFPQ, SFT2D1, SFXN1, SFXN2, SFXN4, SGPP2, SH2D4A,
SH2D5, SHISA3, SHMT2, SHPRH, SIPA1L1, SKIC8, SLAIN1, SLC11A2, SLC16A1, SLC16A10, SLC18B1, SLC1A3, SLC1A4, SLC1A5, SLC25A13, SLC25A15, SLC25A2, SLC25A21, SLC25A23, SLC25A24, SLC25A3, SLC25A5, SLC25A6, SLC35B4, SLC35F1,
SLC35F2, SLC35G1, SLC37A3, SLC39A10, SLC39A11, SLC39A14, SLC44A1, SLC6A15, SLC6A9, SLC71A2, SLC7A1, SLC7A11, SLC7A2, SLC7A5, SLC7A6, SLITRK5, SMARCC1, SMOC1, SMYD2, SMYD3, SND1, SNRNP40, SNTB1, SNX18, SNX25,
SNX5, SOAT1, SORD, SOX2, SOX9, SPC25, SPIN4, SPTLC2, SQLE, SRI, SRP72, SRPK1, SRSF1, SRSF2, SRSF3, SRSF4, SRSF6, SRSF7, SRSF8, SRXN1, SSRP1, STARD7, STAU1, STC2, STEAP3,
STIP1, STK39, STT3B, STX8, SUCLG1, SUCLG2, SUDS3, SYBU, TAF15, TAF4B, TALDO1, TAMM41, TANGO6, TARBP1, TARS1, TASP1, TBC1D12, TBC1D14, TBC1D22A, TBC1D4, TBCD, TBL1X, TBX3, TCAF1, TCP1,
TCTN3, TDP1, TEAD4, TENM1, TFAP4, TFB1M, TFB2M, TFRC, TGFBR3, THADA, TIAM1, TIMM23, TIMM8A, TKT, TLE4, TMED7, TMEM108, TMEM131L, TMEM165, TMEM168, TMEM177, TMEM183A, TMEM192, TMEM231, TMEM245,
TMEM64, TMTC4, TMX2, TMX4, TNPO3, TNRC6A, TNRC6C, TOMM20, TOP1, TOP2B, TOR3A, TP53BP1, TP53RK, TPGS2, TPP2, TPX2, TRA2B, TRABD2B, TRAF3, TRAK1, TRAP1, TRAPPC9, TRDMT1, TRIM13, TRIM14,
TRIM25, TRIM37, TRIP13, TRPC4AP, TSPAN18, TSPYL1, TSR1, TTC12, TTC27, TTC28, TTC3, TTC33, TTC5, TTLL4, TUBA1B, TUBB, TUBGCP3, TXNDC15, TXNDC5, TXNRD1, TXNRD3, TYW1, TYW3, UBA2, UBE2G2,
UBE2L3, UBE3B, UBE3C, UBE3D, UBE4B, UBP1, UBQLN2, UBQLN4, UGGT1, UGT8, ULK2, UNC5B, UNG, URB1, URB2, USP13, USP24, USP32, USP44, USP48, USP5, USP7, USP9X, UTP18, UTP20,
UVRAG, UXT, VAMP3, VANGL1, VCP, VDAC1, VKORC1L1, VMA21, VMA22, VPS35L, VPS41, VSIG2, VTI1B, VWA8, VWDE, WARS2, WDFY2, WDR12, WDR3, WDR33, WDR35, WDR36, WDR41, WDR44, WDR70,
WDSUB1, WSCD1, XBP1, XRCC6, XRN2, XXYLT1, XYLB, YARS1, YBX1, YBX3, YTHDC1, YTHDC2, YWHAB, YWHAG, YWHAH, ZBTB12, ZBTB2, ZC3H7A, ZC3HAV1, ZCCHC2, ZDHHC3, ZDHHC7, ZFAND4, ZHX3, ZIC3,
ZNF106, ZNF286A, ZNF587B, ZNF697, ZNF704, ZNRF3, ZW10, ZWINT

Study: GSE209582
